Gene set: CPC006 HCC515 6H-sid 26681509-88.8
Species: Homo sapiens
Database: Enrichr library LINCS L1000 Chem Pert
Set type: genes differentially expressed after treatment with a drug or compound
Resource: https://clue.io/

Up-regulated or higher (35):
AHCYL2 ALDOB AMDHD2 AMT AMZ2 APOC4 ASGR2 ASRGL1 ATXN10 BNC2 BRCA2 C2orf68 C5 CAPRIN1 CASKIN2 CDHR1 CEP97 CLN3 CRYGA CRYGB DBH ERLIN1 FGA GNL3L HADHA
KANSL1L LOXL1 MPZL1 MTFR1 NR0B1 NR0B2 PROS1 PTK2B SYNGR3 TLE6

Down-regulated or lower (24):
EPAS1 PDE4DIP ERVMER34-1 H2BC8 CLEC1B EFCAB11 KAZALD1 GTF2E2 ALDOA IL13RA1 COPS8 ATF7IP LINC01565 ALDH9A1 NAV2 IFT74 DPP4 COPZ1 LSR AURKA ZNF821 GNAS SMYD3 SQOR
